Organism: Homo sapiens
Source: Harmonizome dataset CM4AI KOLF21J CRISPRi Gene Perturbation Atlas
Set type: gene perturbation
Association: gene-gene perturbation associations by differential expression of gene A following perturbation of gene B
Measurement: gene expression by RNA-seq

Increased expression (212):
DPRX LTBP2 GDPD3 ITGA11 HUS1B H2AC21 SPDYE6 STYXL2 TMPRSS12 LRRTM1 FOXN4 LOC114841035 GSTT2 ADGRG3 ANKRD34A ANKRD61 LOC107985101 GJC2 SLC6A2 VCX3A TENT5D FRMPD2 CYP26C1 FPR1 GPR6
RS1 DMP1 PCDHB12 VSX2 KCNG2 CALCA DMBX1 TLR4 ADGRG1 PIGZ TNFRSF13B NOTUM ARSF TUBB8 XCL1 LILRB3 SSMEM1 TYRP1 SLC15A5 PTH2 IQCJ CCNB3 DNASE1L2 RCL1 WDR87
GPR26 ASB15 CLEC12A KHDC3L TBX3 ZNF257 CCN5 TENT5C ALPG MISP3 SQOR NECTIN4 PHF24 GBP4 G6PC1 CABCOCO1 CIMIP7 TEX53 PNMA6E LY6S-AS1 SMIM43 CHCT1 ALKAL1 CCDC190 GBP1
GBP3 SRPK3 GC GRAP DUSP8 LY6H BEST3 PIWIL1 C1QTNF1 ASB9 WDR64 MCHR2 ROPN1L RCVRN HTRA4 TMIGD1 FRG2C SPRR2G APOBEC3H CIMIP2C WNT8B KRT12 CETP CRYBB3 SLITRK1
LRRC31 CYSLTR1 GLOD5 LMAN1L MC5R CAMK2A SLC52A1 TEX35 TTC36 DNAJB6 CDC20B ITPKA OR56A4 CIDEA DYTN LRRC32 SCN3A SH2D1B ORM2 GP1BB POTEJ POTEI RPA4 CNTF CYP2C19
RERGL PPP1R3C CLEC4M VWC2L KLK15 NMUR2 ETV7 BEGAIN TMC2 SLC39A12 ZFP92 HSP90B1 ASTL NLRP14 FAM135B ATOH1 HEPHL1 CHST5 SGCA SNAI2 KIF12 RIIAD1 NLRP3 IRX4 CLEC2B
PCDHGA3 VWA7 TMEM52B CD3D FXYD3 TP63 PPP1R14D MAGED4B SLC22A6 ZNF521 KCNQ2 AHSP RPL13 ARMCX6 ADAM12 LAMP3 ZNF684 TEX19 PRR4 KLHL36 CWC22 LRRC70 ABCG4 DCUN1D2 SLC39A5
DCUN1D5 NUP88 RND3 CCDC74A EOLA2 LPCAT4 UBE2K NDUFAF1 DPEP3 ACAP1 MBOAT1 CLPTM1L PLAAT1 SNRNP48 TMEM184C IKBKB ATP6AP1 ERF ASB1 CCNI PSMA5 TUT7 CD2AP TYW1 URB1
COPS7A ADAT1 SLF1 CCDC6 NPC1 HOMER2 CLTC ECSIT SNRPN WRNIP1 DSC3 PPA2

Decreased expression (130):
- ADAM21 (ADAM metallopeptidase domain 21)
- SH2D4B (SH2 domain containing 4B)
- NBPF14 (NBPF member 14)
- CBX4 (chromobox 4)
- APOA1 (apolipoprotein A1)
- WARS2 (tryptophanyl tRNA synthetase 2, mitochondrial)
- CARMIL3 (capping protein regulator and myosin 1 linker 3)
- MPZL2 (myelin protein zero like 2)
- NCBP2 (nuclear cap binding protein subunit 2)
- GID4 (GID complex subunit 4 homolog)
- ONECUT2 (one cut homeobox 2)
- POLR2L (RNA polymerase II, I and III subunit L)
- ZNF10 (zinc finger protein 10)
- CCS (copper chaperone for superoxide dismutase)
- ATRX (ATRX chromatin remodeler)
- IKZF1 (IKAROS family zinc finger 1)
- SYNPO2L (synaptopodin 2 like)
- H2AC12 (H2A clustered histone 12)
- PSRC1 (proline and serine rich coiled-coil 1)
- OVCH2 (ovochymase 2)
- ITGB1BP2 (integrin subunit beta 1 binding protein 2)
- SLC37A2 (solute carrier family 37 member 2)
- LHX1 (LIM homeobox 1)
- CBX8 (chromobox 8)
- NWD1 (NACHT and WD repeat domain containing 1)
- TNFSF9 (TNF superfamily member 9)
- C2orf80 (chromosome 2 open reading frame 80)
- TRIM72 (tripartite motif containing 72)
- ACP7 (acid phosphatase 7, tartrate resistant (putative))
- MATCAP2 (microtubule associated tyrosine carboxypeptidase 2)
- EPOP (elongin BC and polycomb repressive complex 2 associated protein)
- STRIT1 (small transmembrane regulator of ion transport 1)
- GATA3 (GATA binding protein 3)
- WDR93 (WD repeat domain 93)
- FAM131C (family with sequence similarity 131 member C)
- PGLYRP1 (peptidoglycan recognition protein 1)
- TMEM179 (transmembrane protein 179)
- LEF1 (lymphoid enhancer binding factor 1)
- OR2A14 (olfactory receptor family 2 subfamily A member 14)
- SUMO4 (small ubiquitin like modifier 4)
- CATSPERD (catsper channel auxiliary subunit delta)
- C1orf202 (chromosome 1 open reading frame 202)
- DNAJB7 (DnaJ heat shock protein family (Hsp40) member B7)
- TTC29 (tetratricopeptide repeat domain 29)
- C6orf163 (chromosome 6 open reading frame 163)
- ARHGEF2 (Rho/Rac guanine nucleotide exchange factor 2)
- CACNA2D4 (calcium voltage-gated channel auxiliary subunit alpha2delta 4)
- DRD3 (dopamine receptor D3)
- EGR2 (early growth response 2)
- WBP2NL (WBP2 N-terminal like)
- LYPD3 (LY6/PLAUR domain containing 3)
- GNG8 (G protein subunit gamma 8)
- NBPF20 (NBPF member 20)
- AARS1 (alanyl-tRNA synthetase 1)
- MMD (monocyte to macrophage differentiation associated)
- RAMAC (RNA guanine-7 methyltransferase activating subunit)
- CCDC196 (coiled-coil domain containing 196)
- DNASE2 (deoxyribonuclease 2, lysosomal)
- FLT4 (fms related receptor tyrosine kinase 4)
- ABCA2 (ATP binding cassette subfamily A member 2)
- FLNC (filamin C)
- ZNF597 (zinc finger protein 597)
- ZMAT4 (zinc finger matrin-type 4)
- FGD5 (FYVE, RhoGEF and PH domain containing 5)
- CTTNBP2NL (CTTNBP2 N-terminal like)
- EMC8 (ER membrane protein complex subunit 8)
- TBC1D15 (TBC1 domain family member 15)
- NDUFA1 (NADH:ubiquinone oxidoreductase subunit A1)
- CNTNAP5 (contactin associated protein family member 5)
- HSH2D (hematopoietic SH2 domain containing)
- ZNF433 (zinc finger protein 433)
- CCNP (cyclin P)
- AXDND1 (axonemal dynein light chain domain containing 1)
- CIITA (class II major histocompatibility complex transactivator)
- KCNK12 (potassium two pore domain channel subfamily K member 12)
- MPZ (myelin protein zero)
- OTUD4 (OTU deubiquitinase 4)
- SLC25A46 (solute carrier family 25 member 46)
- IFIT3 (interferon induced protein with tetratricopeptide repeats 3)
- SAMD3 (sterile alpha motif domain containing 3)
- ZNF592 (zinc finger protein 592)
- LDOC1 (LDOC1 regulator of NFKB signaling)
- FBXL5 (F-box and leucine rich repeat protein 5)
- SIN3A (SIN3 transcription regulator family member A)
- HADHB (hydroxyacyl-CoA dehydrogenase trifunctional multienzyme complex subunit beta)
- FASN (fatty acid synthase)
- GIT2 (GIT ArfGAP 2)
- LHFPL6 (LHFPL tetraspan subfamily member 6)
- GUF1 (GTP binding elongation factor GUF1)
- B3GNT7 (UDP-GlcNAc:betaGal beta-1,3-N-acetylglucosaminyltransferase 7)
- OSGIN2 (oxidative stress induced growth inhibitor family member 2)
- ARFRP1 (ARF related protein 1)
- NUCKS1 (nuclear casein kinase and cyclin dependent kinase substrate 1)
- NXT1 (nuclear transport factor 2 like export factor 1)
- OXNAD1 (oxidoreductase NAD binding domain containing 1)
- TRAPPC4 (trafficking protein particle complex subunit 4)
- CMTM1 (CKLF like MARVEL transmembrane domain containing 1)
- EFEMP2 (EGF-like fibulin extracellular matrix protein 2)
- HTR1A (5-hydroxytryptamine receptor 1A)
- ASH2L (ASH2 like, histone lysine methyltransferase complex subunit)
- TIMP2 (TIMP metallopeptidase inhibitor 2)
- P2RY14 (purinergic receptor P2Y14)
- POMT2 (protein O-mannosyltransferase 2)
- FKBP7 (FKBP prolyl isomerase 7)
- TMEM183A (transmembrane protein 183A)
- ARFGAP2 (ARF GTPase activating protein 2)
- ATG2B (autophagy related 2B)
- NXN (nucleoredoxin)
- RDH12 (retinol dehydrogenase 12)
- LARP1B (La ribonucleoprotein 1B)
- GEMIN8 (gem nuclear organelle associated protein 8)
- RGS17 (regulator of G protein signaling 17)
- TUB (TUB bipartite transcription factor)
- TMSB4X (thymosin beta 4 X-linked)
- MARCHF6 (membrane associated ring-CH-type finger 6)
- SEC61G (SEC61 translocon subunit gamma)
- MESP2 (mesoderm posterior bHLH transcription factor 2)
- PYGM (glycogen phosphorylase, muscle associated)
- DOC2B (double C2 domain beta)
- PADI2 (peptidyl arginine deiminase 2)
- MECOM (MDS1 and EVI1 complex locus)
- NDST3 (N-deacetylase and N-sulfotransferase 3)
- DDX56 (DEAD-box helicase 56)
- RBBP4 (RB binding protein 4, chromatin remodeling factor)
- IFNGR2 (interferon gamma receptor 2)
- REEP3 (receptor accessory protein 3)
- PPP6R2 (protein phosphatase 6 regulatory subunit 2)
- TIPE3 (TNF alpha induced protein 8 like 3)
- FBXL3 (F-box and leucine rich repeat protein 3)
- ACACB (acetyl-CoA carboxylase beta)

Set: HEY1
hes-related family bHLH transcription factor with YRPW motif 1. This gene encodes a nuclear protein belonging to the hairy and enhancer of split-related (HESR) family of basic helix-loop-helix (bHLH)-type transcriptional repressors. Expression of this gene is induced by the Notch and c-Jun signal transduction pathways. Two similar and redundant genes in mouse are required for embryonic cardiovascular development, and are also implicated in neurogenesis and somitogenesis. Alternative splicing results in multiple transcript variants. [provided by RefSeq, Jul 2008] (NCBI Entrez Gene Database, 23462)
